CRCGN013_HEPG2_24H:P09
Homo sapiens, Harmonizome dataset Carcinogenome Chemical Perturbation Carcinogenicity Signatures

nickel (ii) sulfate hexahydrate 4.95 um perturbation at 24 h in HEPG2 (Carcinogenome)

Set type: small molecule perturbation
Association: gene-small molecule perturbation associations by differential expression of gene following small molecule perturbation
Measurement: gene expression by L1000 assay

Increased expression (20):
- NUDT9 (nudix hydrolase 9)
- MYLK (myosin light chain kinase)
- P4HTM (prolyl 4-hydroxylase, transmembrane)
- CIAO3 (cytosolic iron-sulfur assembly component 3)
- MAMLD1 (mastermind like domain containing 1)
- ANO1 (anoctamin 1)
- HERC6 (HECT and RLD domain containing E3 ubiquitin protein ligase family member 6)
- LCN2 (lipocalin 2)
- GPER1 (G protein-coupled estrogen receptor 1)
- CHAC1 (ChaC glutathione specific gamma-glutamylcyclotransferase 1)
- STIMATE (STIM activating enhancer)
- MINDY1 (MINDY lysine 48 deubiquitinase 1)
- KDM5A (lysine demethylase 5A)
- MCOLN1 (mucolipin TRP cation channel 1)
- PRR15L (proline rich 15 like)
- LOC122526780 (uncharacterized LOC122526780)
- IKBKE (inhibitor of nuclear factor kappa B kinase subunit epsilon)
- TBP (TATA-box binding protein)
- BBX (BBX high mobility group box domain containing)
- NOL3 (nucleolar protein 3)

Decreased expression (26):
- CD320 (CD320 molecule)
- GNAS (GNAS complex locus)
- RPS4Y1 (ribosomal protein S4 Y-linked 1)
- PKIG (cAMP-dependent protein kinase inhibitor gamma)
- MRPS2 (mitochondrial ribosomal protein S2)
- CDKN1B (cyclin dependent kinase inhibitor 1B)
- CCNB1 (cyclin B1)
- ST6GALNAC2 (ST6 N-acetylgalactosaminide alpha-2,6-sialyltransferase 2)
- PCNA (proliferating cell nuclear antigen)
- HMGCS1 (3-hydroxy-3-methylglutaryl-CoA synthase 1)
- FAIM (Fas apoptotic inhibitory molecule)
- YME1L1 (YME1 like 1 ATPase)
- IARS2 (isoleucyl-tRNA synthetase 2, mitochondrial)
- MAP7 (microtubule associated protein 7)
- NUP85 (nucleoporin 85)
- CNDP2 (carnosine dipeptidase 2)
- RBM34 (RNA binding motif protein 34)
- ATP13A2 (ATPase cation transporting 13A2)
- HERPUD1 (homocysteine inducible ER protein with ubiquitin like domain 1)
- CHRM3 (cholinergic receptor muscarinic 3)
- SCAND1 (SCAN domain containing 1)
- HLA-DMA (major histocompatibility complex, class II, DM alpha)
- MAP4K4 (mitogen-activated protein kinase kinase kinase kinase 4)
- TOR1A (torsin family 1 member A)
- SMNDC1 (survival motor neuron domain containing 1)
- VDAC1 (voltage dependent anion channel 1)
